Organism: Homo sapiens
Source: Enrichr library LINCS L1000 Chem Pert
Set type: genes differentially expressed after treatment with a drug or compound
Resource: https://clue.io/

Up-regulated or higher (42):
ACSL3, ASMTL, CCL8, CD164, CTSH, CYP51A1, DDIT4, DNAJB1, EFHD1, EYA2, FAM117A, FTH1, GAS6, GJA1, GPM6B, HMGCR, HSPA1A, HSPH1, INSR, ITM2C, KDELR2, KDELR3, KIF20A, KIF2C, MAGED2,
MAP1A, MSMO1, NIPSNAP1, NMU, NUPR1, NXN, P4HA1, PTN, RGS2, SELENOW, SERPINH1, SFRP1, SIK1, SLC2A10, SQLE, TCF4, ZNF331

Down-regulated or lower (45):
- IFI16 (interferon gamma inducible protein 16)
- NRP1 (neuropilin 1)
- SRPX (sushi repeat containing protein X-linked)
- TMEM158 (transmembrane protein 158)
- FOSL1 (FOS like 1, AP-1 transcription factor subunit)
- IRS2 (insulin receptor substrate 2)
- RASA1 (RAS p21 protein activator 1)
- JUN (Jun proto-oncogene, AP-1 transcription factor subunit)
- RRM2 (ribonucleotide reductase regulatory subunit M2)
- MAPKAPK3 (MAPK activated protein kinase 3)
- AREG (amphiregulin)
- ELK3 (ETS transcription factor ELK3)
- FN1 (fibronectin 1)
- RRS1 (regulator of ribosome synthesis 1)
- PHLDA1 (pleckstrin homology like domain family A member 1)
- PRKACB (protein kinase cAMP-activated catalytic subunit beta)
- MCM3 (minichromosome maintenance complex component 3)
- S100A11 (S100 calcium binding protein A11)
- CENPU (centromere protein U)
- MMP7 (matrix metallopeptidase 7)
- EMP1 (epithelial membrane protein 1)
- MAP4K4 (mitogen-activated protein kinase kinase kinase kinase 4)
- CD58 (CD58 molecule)
- MCM6 (minichromosome maintenance complex component 6)
- PTPN12 (protein tyrosine phosphatase non-receptor type 12)
- PKIA (cAMP-dependent protein kinase inhibitor alpha)
- F3 (coagulation factor III, tissue factor)
- CHGB (chromogranin B)
- PHLDA2 (pleckstrin homology like domain family A member 2)
- LEF1 (lymphoid enhancer binding factor 1)
- SNAI2 (snail family transcriptional repressor 2)
- IER3 (immediate early response 3)
- UPP1 (uridine phosphorylase 1)
- SERPINE1 (serpin family E member 1)
- DUSP6 (dual specificity phosphatase 6)
- TACSTD2 (tumor associated calcium signal transducer 2)
- SPRY2 (sprouty RTK signaling antagonist 2)
- FABP5 (fatty acid binding protein 5)
- TM4SF1 (transmembrane 4 L six family member 1)
- PYGL (glycogen phosphorylase L)
- PCNA (proliferating cell nuclear antigen)
- MICAL2 (microtubule associated monooxygenase, calponin and LIM domain containing 2)
- HMGA1 (high mobility group AT-hook 1)
- CADM1 (cell adhesion molecule 1)
- JAG1 (jagged canonical Notch ligand 1)

Gene set: LJP005 MDAMB231 24H-NVP-AUY922-0.12
